# Genes Down-Regulated In dSPNs Of zQ175DN Vs HdhQ20 PMID32681824

Organism: Mus musculus
Source: Enrichr library HDSigDB Mouse 2021
Set type: gene signatures collected for Huntington's disease research
Resource: https://www.hdinhd.org/

Genes (726):
Abcf1, Abi1, Abi2, Abi3bp, Abl2, Ablim2, Acap2, Acap3, Acat2, Actn4, Acvr1c, Adcy5, Add1, Add2, Adora2a, Aebp2, Aff3, Agap2, Agap3, Agfg2, Ago2, Ago4, Ahcyl1, Ahdc1, Ahnak,
Ajm1, Akap5, Akap6, Akap9, Akt2, Akt3, Angptl2, Ankrd11, Ankrd13a, Ankrd17, Ankrd33b, Ankrd35, Anks1b, Ano3, Ap1ar, Ap1s1, Arel1, Arf3, Arhgap20, Arhgap32, Arhgap33, Arhgef9, Arid3b, Ark2c, Arl15,
Arpp19, Arpp21, Arrb1, Ash1l, Ass1, Atf6, Atf7ip, Atg13, Atl2, Atoh8, Atp1b2, Atp2a2, Atp2b1, Atp2b2, Atxn1, Auts2, Bag5, Baiap2, Banp, Bcl11b, Bcl2, Bcr, Braf, Brd4, Cacna2d3,
Cacnb1, Cacnb2, Cacnb3, Cacng2, Cacng3, Cacng4, Calm1, Calm3, Caln1, Camk1d, Camk2b, Camk2n1, Camk4, Camkk1, Camkk2, Camkv, Camsap1, Camta2, Cap1, Carm1, Cbfa2t3, Cbx6, Ccm2, Ccnd2, Ccng2,
Ccnk, Ccnt2, Cd4, Cdh4, Cdk13, Cdk17, Cdk19, Cdk5r1, Cdk5r2, Cdk7, Cdkl5, Cdkn1a, Cebpa, Celf1, Celf3, Celf5, Cep104, Cep126, Cep128, Chd4, Chn1, Chst1, Chtf8, Ciart, Cic,
Cipc, Cit, Ckb, Clec16a, Clspn, Clvs1, Cnr1, Cnst, Cobl, Coch, Copg1, Coro2a, Coro2b, Cplx2, Cpne2, Cpne9, Cracdl, Crebrf, Crip2, Crtc1, Cry1, Cry2, Ctnna1, Ctnnd2, Cttnbp2,
Ctxn1, Cx3cl1, Cxxc5, Cyfip2, Cyld, Dab1, Dab2ip, Dach1, Dagla, Dapk1, Dazap2, Dbp, Dcaf17, Dcaf6, Dcaf7, Dclk1, Ddi2, Ddit4l, Ddn, Ddx17, Ddx6, Dek, Dennd11, Dgkb, Dgkz,
Dglucy, Diras2, Dlg2, Dlg4, Dlgap2, Dlgap3, Dmtn, Dnai4, Dnajb4, Dnajb5, Dnajc2, Dnajc8, Dnmt3a, Dock3, Dock4, Dpp8, Dpy19l3, Drd1, Drd2, Dusp1, Dusp14, Dusp18, Dusp3, Dusp6, Dusp7,
Dusp8, Dym, Efnb3, Egr1, Egr2, Egr3, Egr4, Ehmt2, Elmo1, Eml1, Enc1, Epb41l1, Epyc, Erc2, Ercc6, Erf, Etnk1, Etv5, Etv6, Eya1, Fam110b, Fam120a, Fam163b, Fam168a, Fam168b,
Fam184b, Fam219a, Fam43a, Fam53b, Fbxl16, Fbxl3, Fgfr1op2, Flywch1, Fmnl1, Foxg1, Foxk2, Foxo1, Foxo3, Foxp1, Fpgt, Frmd4b, Fscn1, Garem1, Gas7, Gask1b, Gatad2b, Gcc2, Gfod1, Git1, Gna11,
Gnao1, Gnb5, Gng7, Gpcpd1, Gpd1, Gpm6b, Gpr155, Gpr26, Gpr6, Gpr83, Gpr88, Gprin3, Gpt2, Gpx6, Gramd1b, Gripap1, Grm4, Grm5, Gsg1l, Gsk3b, Gucy1a2, Gzf1, Hacd2, Hdac11, Hdac5,
Hdac9, Hecw2, Hip1, Hipk1, Hipk4, Hivep2, Hlf, Hmgn1, Hnrnpul2, Homer1, Hpca, Hpcal4, Hras, Hrh3, Hrk, Htr1b, Htt, Id4, Ier5, Ier5l, Il17rc, Imp4, Impact, Inf2, Inka2,
Inpp4a, Inpp5j, Inppl1, Ippk, Iqsec1, Iqsec2, Itga9, Itpka, Itpr1, Ivns1abp, Jade2, Jak2, Jcad, Josd1, Jph4, Jup, Kalrn, Kazn, Kbtbd11, Kcnab1, Kcnb1, Kcnip2, Kcnip3, Kcnk2, Kctd1,
Kctd17, Kdm2a, Kdm3a, Kdm3b, Kdm4b, Kdm7a, Khsrp, Klf13, Klf9, Klhl2, Kmt2a, Krt9, Ldlrad4, Limch1, Lingo3, Lmo2, Lpcat4, Lrrc10b, Lrrtm1, Lsm14a, Lynx1, Lzts1, Lzts3, Mamld1, Map1a,
Map3k12, Map3k3, Map6d1, Mapk1, Mapk4, Mapk6, Mapk8ip1, Mark2, Mast3, Mbd2, Mbd6, Mbnl1, Mbnl2, Mcf2l, Mctp1, Mdga2, Meaf6, Med15, Mef2d, Mib1, Midn, Mink1, Mkrn1, Mlf2, Mllt1,
Mn1, Mpp2, Mprip, Mras, Mrpl48, Mrtfb, Msl1, Mtcl1, Mtf1, Mtpn, Mtus2, Mxd1, Mxi1, Myh14, Myo18a, Myrip, Myt1l, Naa50, Nacc1, Napa, Narf, Nav1, Nav2, Nckap1, Ndfip2,
Ndrg4, Nebl, Necab1, Nedd4l, Neto1, Neto2, Nfe2l1, Ngef, Nhsl2, Nin, Nol4l, Nomo1, Npas2, Nr1d1, Nr1d2, Nr3c1, Nr4a1, Nr4a3, Nrep, Nrgn, Nrip1, Nus1, Osbpl8, Otud4, P4ha1,
Pacs1, Pacsin1, Pard3, Parp1, Pcp4, Pde10a, Pde1b, Pde4a, Pde4dip, Pde7b, Pdp1, Pdpk1, Pdxk, Pdzd2, Peg10, Peg3, Peli1, Peli2, Penk, Per1, Per2, Per3, Pfkfb3, Pfn1, Pgbd5,
Phactr1, Phyhip, Pias1, Picalm, Pik3c2b, Pim1, Pip5k1c, Pitpnc1, Pitpnm2, Plcb1, Plcb3, Plekha5, Plekhm1, Plk2, Plk5, Pmepa1, Pnrc1, Pou3f1, Pou3f3, Ppm1f, Ppp1ca, Ppp1cb, Ppp1r12c, Ppp1r16b, Ppp1r1a,
Ppp1r1b, Ppp1r37, Ppp1r9b, Ppp2r2a, Ppp2r2c, Ppp2r5a, Ppp2r5d, Ppp3ca, Ppp3cb, Ppp3r1, Ppp4r4, Ppp6r1, Pptc7, Prima1, Prkca, Prkcb, Prkce, Prkci, Prkcz, Prpf19, Prr14l, Prrc2a, Prrt2, Psd, Psd3,
Ptcd1, Ptk2b, Ptms, Ptp4a2, Ptpn11, Ptpn5, Ptpn7, Pura, Pwwp2b, R3hdm1, Rab15, Rab5b, Rab6b, Ralgps2, Rap1gap, Rap2a, Rapgef2, Rapgef4, Rapgefl1, Rarb, Rasd2, Rasgef1a, Rasgrp1, Rasl11b, Rassf3,
Rbfox1, Rbfox3, Rbm34, Rbm39, Rcan2, Rflnb, Rgs10, Rgs12, Rgs14, Rgs20, Rgs4, Rgs7bp, Rgs9, Rhobtb2, Rhot2, Ric8b, Rilpl1, Rin1, Ripor1, Rmnd5a, Rmnd5b, Rmrp, Rnf111, Rnf144a, Rnf169,
Rnf40, Rnf44, Rnf6, Rprd1a, Rps6ka2, Rps6ka4, Rps6ka5, Rragd, Rubcn, Rundc1, Runx1t1, Ryr1, S100a10, S100pbp, Sbk1, Sbno1, Scn2b, Scn4b, Scrn1, Sec14l1, Sec16a, Selenom, Sema7a, Septin11, Septin3,
Septin5, Sertad2, Sesn3, Setd2, Sfxn3, Sgk3, Sh2d5, Sh3bgrl2, Sh3bgrl3, Sh3rf2, Shank3, Shisa2, Sik1, Sik2, Sik3, Sin3a, Sipa1l1, Sipa1l3, Ski, Slc25a23, Slc25a25, Slc41a1, Slc4a4, Slc6a8, Slc8a2,
Slmap, Smad3, Smad4, Smap2, Smarcc2, Smarcd1, Smarcd3, Smg7, Smurf1, Snrnp70, Sntb2, Socs7, Sorbs1, Sort1, Spata13, Spata2l, Spen, Spred1, Spred2, Spry2, Sptbn2, Srebf2, Srek1, Srf, Srgap3,
Srm, Srpk1, Srrm2, Ssbp4, St8sia3, Stc1, Stox2, Strn, Stx1b, Syndig1l, Syne1, Syngap1, Synpo, Synpo2, Syt2, Sytl5, Tacc1, Taok1, Taok2, Tbc1d20, Tbc1d30, Tbc1d8, Tcf7, Tdrp, Tead1,
Tef, Tesc, Thrap3, Thsd7a, Tiam2, Tjp1, Tle1, Tlk1, Tlnrd1, Tmem114, Tmem263, Tmem64, Tmod1, Tmod2, Tnik, Tns1, Tns2, Tom1l2, Tpm1, Tpm2, Tppp, Trak1, Trerf1, Trim11, Trim37,
Trim9, Tsc1, Tspoap1, Ttc3, Ttl, Ttll11, Ttyh3, Tuba4a, Ubald1, Ube2d3, Ube2g2, Ubl3, Ubn2, Ubqln4, Ubtf, Ubxn2b, Upf2, Usf2, Usp31, Vamp2, Vps26b, Vrk1, Vti1b, Vwa7, Wipf1,
Wipf2, Wipf3, Wnt8b, Wwc1, Ybx3, Ypel2, Zbtb10, Zbtb11, Zbtb17, Zbtb18, Zbtb46, Zbtb7a, Zc3h12b, Zc3h12c, Zeb1, Zfhx2, Zfyve28, Zhx3, Zmat3, Zmat4, Zmiz1, Zmiz2, Zmynd8, Zswim4, Zswim5,
Zswim6

Study: PMID:32681824
